Gene list: PRDM2
Species: Homo sapiens
Database: Harmonizome dataset CM4AI KOLF21J CRISPRi Gene Perturbation Atlas
Description: PR domain containing 2, with ZNF domain. This tumor suppressor gene is a member of a nuclear histone/protein methyltransferase superfamily. It encodes a zinc finger protein that can bind to retinoblastoma protein, estrogen receptor, and the TPA-responsive element (MTE) of the heme-oxygenase-1 gene. Although the functions of this protein have not been fully characterized, it may (1) play a role in transcriptional regulation during neuronal differentiation and pathogenesis of retinoblastoma, (2) act as a transcriptional activator of the heme-oxygenase-1 gene, and (3) be a specific effector of estrogen action. Multiple transcript variants encoding different isoforms have been found for this gene. [provided by RefSeq, Oct 2008] (NCBI Entrez Gene Database, 7799)
Set type: gene perturbation
Association: gene-gene perturbation associations by differential expression of gene A following perturbation of gene B
Measurement: gene expression by RNA-seq

Increased expression (254):
IYD, LRRC56, AIFM3, HSD3B2, TUBB8, ADH1B, NEU4, GRIA2, MFAP5, ALPK2, BSX, BHLHE40, GJB3, TMEM191C, MS4A4E, SERPINA10, PLIN1, RSPH6A, SPINK6, HCRTR1, ADRB2, CD160, TNNI1, SOX18, EPB42,
HCST, LCN12, FAM9B, SLC10A4, ALDH8A1, ST8SIA4, SNAI2, GRM6, ISLR2, VPREB3, MAGEC3, ASCL5, ASCL2, PRR29, ITIH2, RGPD3, RLN1, BFSP2, IFIT1B, DIO3, AVP, CAPS, CLEC14A, ZAP70, RPEL1,
AIPL1, LPO, CDH5, LOC124909439, ALPG, PHF24, ALDOB, UNC93A, LTB4R2, GPR33, MGAT4D, COL3A1, TFF3, DOK7, MYL10, GGTA1, HTD2, EPCIP, MDFIC2, INSYN1, SMIM45, TMEM238L, GSG1L2, CFAP107, ODAPH,
H2BC3, MPIG6B, CCDC190, CMKLR1, GPR37L1, PCDHB11, FOXD1, RS1, OR2A7, DDX43, NKX3-2, FAM153A, P2RY6, TAS2R3, SPOCK2, FGF20, CLDN9, ZBTB16, GCSAM, MAGIX, HTR3B, ABCA8, CSAG1, GSC, CLDN22,
ZAN, IL5, CLIP4, LOC124901872, SLC5A9, OR56A3, IGFALS, RGS8, GOLGA6C, HOXD1, NIPAL4, CD5L, CDH10, MAMLD1, TTC9B, CAMK2A, POU1F1, C2orf66, EXTL1, CERKL, UBQLNL, MAMDC4, THTPA, ADORA3, TSLP,
RETNLB, CLRN1, APBB1IP, MUC13, DEFB135, IGIP, TSPAN19, MEPE, LRRN4, DRC1, GOLGA8K, GOLGA8N, NLRP14, NCR3, LYZ, SLCO2B1, MUC17, TNR, P2RX1, PCDHA13, PCDHA11, EGR2, SPATA9, SVOP, HLA-DOB,
CRTAM, CNTF, SERPINC1, CLCA1, CMTM5, GRAP2, TRAF3IP3, PSORS1C1, HSF4, RGPD5, ZNF471, OR2B6, KIF4B, TIGIT, A1CF, IFIH1, IL17F, SOWAHD, FUT3, TUBAL3, FUT6, SNTN, FNDC9, PALMD, CGA,
MST1R, CXCL14, COL17A1, RBM44, SEC14L4, CCDC92, GPR137, ABCG2, ZNF107, CRYBG3, GSE1, PSMB2, DCAF12, REV1, GPATCH4, NAV3, PLPP1, RCC2, KCNN3, ARL15, AGGF1, RPGRIP1L, SLC22A4, ANGPT4, NBPF10,
DNAJC12, LRRC3, KCNA1, PPHLN1, MASP2, PARPBP, ORAI2, PRH1-TAS2R14, TTLL13, ZNF808, TPCN1, ABRAXAS2, KCNJ8, GAPDHS, RUMY3, TACSTD2, MOG, OPTC, MGST2, AP1G2, WDR37, SRSF6, PGP, INO80, DIP2A,
ANKRD16, DAAM2, BLOC1S1, LIMD2, ACTR8, MCOLN1, TMEM141, PLEKHB2, COPS5, BCL2L10, CHPF2, EPS8L2, SRPRA, LMTK1, KANK2, ZFYVE16, PDZD7, KCNH6, ZNF628, DAP, APOLD1, BMPR1A, FHL3, F12, CDH1,
SLC7A7, ZFYVE26, ZBTB14, NAA25

Decreased expression (152):
KYNU FGF16 SLC22A13 C5AR1 SLC24A5 VSTM2A RASSF10 PCDHB9 KCND1 AKR7L FER1L6 RAD21L1 EFCAB3 CCDC74B PPIL6 TNFSF13 CD300A LGR5 MRO LGALS4 KISS1R SPHK1 PSCA ARRDC2 RBP4
ALDH1A2 ALDH1A1 SSPN PRCD MFNG ANKRD7 TIGD3 OVOL1 SLC52A1 SCIN AANAT MROH8 CFAP126 C1orf105 TENT5D C2orf81 BCO1 GBX2 CDH18 NPM2 C2orf72 SAMD10 STRC HTR3E ZNF835
USP6 GEM H2AC11 ALKBH1 PCGF5 BEX2 FXYD7 RNF146 AFAP1L2 NFIC PDE8B TMEM185A EEF1B2 PLAG1 GPA33 PRSS23 TMEM35B RBMXL1 RPIA GUSB CC2D1B SUV39H1 OSBPL6 EDNRB TAFAZZIN
SHOC1 RHBDL3 LANCL2 PNMT ASB18 WDR31 UNC5CL TGFB3 C2CD4C CD101 TET1 BBS1 NPY PSMD4 SLC6A15 CEACAM19 RGS20 DNAJC15 EIF3C LSM7 NACAD CDH15 SNX6 GPR146 CIMAP3
C14orf132 TMEM26 SLC25A44 ACMSD ZCCHC9 GCSH DIABLO TIMM10B KDELR3 SPDYE21 GNMT HSD17B8 CDKL4 IDH2 RAD51 CYP46A1 OCIAD1 CHMP3 ZNRF1 PPARGC1B CHLSN PRPF4 CXCL3 PIF1 CPNE2
TSR1 ENTPD6 BNIPL ELOVL4 RICTOR PRXL2A WDSUB1 GSAP PCP4 STRA6 RLN2 MCTP1 NBPF26 NBDY B4GALT5 GCNT7 NAA80 TOR2A NRBP2 SLC10A3 ZNF66 CDCP1 IL27RA ANKRA2 MAP1LC3A
MIX23 SEL1L
